# BRD-K33400588

Organism: Homo sapiens
Source: Harmonizome dataset LINCS L1000 CMAP Chemical Perturbation Consensus Signatures
Set type: small molecule perturbation
Association: gene-small molecule associations by differential expression of gene following small molecule perturbation
Measurement: gene expression by L1000 assay

Increased expression (279):
MAGEL2, STMN1, MYEF2, PPWD1, TMEM59, H2AC6, UFSP2, ASCC1, CLEC2B, DNAJC8, MED8, RAB13, LGALS8, PSMB7, XIAP, PFDN5, SERPING1, MYL6, NDN, SOX30, ARL3, NDUFS4, ABHD10, RNF7, TK1,
SLC35A1, PPIA, RBX1, DUSP11, RAD21L1, CRELD1, PGGT1B, HSD17B11, COX4I1, DERL2, MRPL49, NDUFB8, TRMT44, NR1H3, CAND1, GMFG, ZFP36L2, UBE2L6, OR7A5, CD300C, COA1, TRAPPC2L, PPP2R5A, FGF23, H2BC21,
UFD1, SUPT4H1, ST13, NFE2L2, UBE2D3, LAG3, CASP4, TTC1, THAP3, CD2, HADHA, CCNH, COPS4, RTF2, E2F6, CXCL13, SPC25, CDK5, RPL17, RS1, INTS12, OARD1, ETNPPL, VAMP8, RNF130,
COX7A2L, ITGB3BP, ATRAID, VPS45, MPHOSPH10, TRIP4, MTUS2, GLT8D2, SIGLEC6, POLB, BNIP3, PEX19, ZKSCAN3, ACP5, COXFA4, TRNAU1AP, KLHDC10, MFAP3, NAB2, ENPP4, ZNF552, SRP14, MAGOH, AP1G1, LAMTOR5,
KLHL36, PIGN, PPT1, STYXL1, FAABTP, NDUFB2, H2BC9, C3AR1, PPA2, SYF2, RBM48, DPH5, H1-2, PRSS16, MFAP1, PARP16, TERF2IP, HAX1, MOCS2, RNASE1, LAPTM4A, CDC23, ACOT13, ABI3BP, H2AC13,
WDR33, FNTA, UQCRC2, PIK3C3, SLC35B1, RIT1, MRPL35, TFG, CFH, SDHC, HBP1, RNF5, TXNIP, SEM1, ERLIN1, TMEM208, TMEM144, PTMA, MDH1, ANKMY2, P4HA1, MYOZ1, CKS1B, BDH2, NDUFB5,
BANP, SLC11A2, TMEM168, MAML3, RIOK2, RFPL1S, CENPQ, RPL19, IFNA4, TMPO, POLR2G, C1R, MED21, LGMN, NFU1, NDUFB11, LEMD3, PDK2, COMMD3, VAMP5, SSR2, HSPA1A, MAD2L1BP, HSPB1, TGDS,
RPA2, H2AC14, BEX3, IFNA14, H2AC8, GINS2, HMGCR, TM2D1, LMAN2, GLO1, ABHD5, MRPS22, EZH2, RPL23A, PRKAG1, ARSB, PSMA2, DNM3, PEF1, MRPL40, MTO1, VAMP3, PPP4R3B, SZRD1, MKS1,
BUB1B, ITM2A, EIF4E2, TLR8, BUD23, ASIP, BBS9, LARP7, C1S, NIT2, HTR2C, AGA, RABL3, TFDP2, CPA3, CASP9, MIS12, TAF12, GTF3C3, SNAP29, ADARB2, CMC2, PHOX2A, VKORC1, ATXN7L3B,
PDIA2, SUCLG1, TMCO1, GABRA2, MPC2, TMX2, NECAP1, ZCCHC10, PPIH, HDAC2, GALNS, KLHL7, P2RY10, GABARAPL2, HDAC1, NDUFA9, ATP6V1E1, ITM2C, DLK1, ATG12, POT1, COL15A1, PSTPIP1, UFC1, CYP2B6,
ATP5F1A, LHFPL2, PTPN22, TRIM48, PSMB10, GZMM, ATP6V0E1, PSMB2, RBM4B, C1orf50, ZKSCAN4, LSM3, FAM8A1, PKD2L2, COLEC10, ABITRAM, SNRNP25, CDK11A, RFWD3, EPPIN, NSUN3, ZNF212, CFAP20, MT1M, CUL2,
ITGAE, H1-5, CHEK2, NDUFB4

Decreased expression (257):
CRYBB3, FEZ1, FBXW2, PFKFB4, FBXW10B, PXN, SPATA31F2P, RNF216, DNAAF5, HKDC1, MID2, FGF22, GRIK4, IFT22, SHC3, PTGER1, RAB3B, ZNF696, HLCS, SIGLEC8, DDX54, UCN, FAT2, NUP210, IL20RA,
AEN, CADM4, ATR, WSCD1, NR5A1, HSD3B1, AP3D1, SOS2, ADARB1, DENND2A, EPB41L2, CDC42EP3, DPH2, NCF2, SH2B2, MICAL2, GPR157, TRIO, INAVA, PACS2, NUP62, APLP2, PILRB, HMGA1, CC2D2B,
LOXL1, MAN2C1, SETD6, CYP2U1, HMHB1, HEG1, CHSY1, MEGF8, NEDD9, DVL1, MAP3K9, DUSP7, RAB11FIP3, ETV3, KANSL3, TRHR, HES2, DMD, ESRRA, FBXL18, NTM, PSG4, AGPAT5, ZBTB7A, FRMD4A,
FRAS1, PUS1, GCN1, CSK, IQSEC1, EBNA1BP2, RNF31, NCKAP1, TCP10L, RPS6KA4, LY86, ACVR2B, FXN, LAS1L, CLEC16A, ERICH1, SHARPIN, TMEM131L, TMEM74B, TNFRSF10B, RHOBTB3, DOCK6, KRTAP1-3, CD1D, SMARCA4,
LGALS3, NACC2, MYBBP1A, ABTB2, ZNF337, TMSB4Y, UBE2G2, PGLS, NF2, RNF2, NECTIN1, IGSF9B, DLG5, PDGFA, SLAMF1, HYAL4, USP19, MAP4K5, CAPN15, PGM5, PCNX2, PPP1R14B, ZNF665, RNF128, TYK2,
PRMT2IP, SLC7A1, HPD, CTBP1, PEX6, PWP2, COLQ, IFI44L, PARD3, INSRR, TRIM10, ITGA3, NOP56, SMG7, POM121, CAPRIN2, CTNND2, HEXA-AS1, PODXL, CRIM1, SAMD4A, ZNF639, SLC52A2, CELF1, JRKL,
OSBPL10, IER5, TMPRSS5, BRINP2, BCL2L1, IRAK1, RAP2B, ATP10A, RHOBTB2, LINC01278, ZNF550, TRAPPC12, EVI5, RDH14, LRRC8E, COX5A, GDF15, ABHD2, PUS7, URB2, SCRIB, SYNJ2, KRT8, NPAS2, GMDS,
COL4A1, EXOSC1, ITGA7, FBXO22, STARD7, PHLDA3, TCOF1, ARHGAP26, HIGD1B, TENM4, GSDME, CEP68, GATAD2A, HNRNPAB, EFR3A, DCAF4, CRYBA4, URI1, ENTR1, FAM120A, PLXNA1, KHNYN, CD93, DPEP1, SH3GLB2,
MAFK, TACR1, GNAZ, DPP4, SACS, B3GAT1, UAP1L1, CIZ1, SOCS7, JAG1, B3GALNT1, MGAT4B, ZNF358, CCZ1B, RBM41, AP2B1, MTCL2, PYGB, SIN3B, P2RY2, PKP2, EPS8L1, TRAF3IP2, CACNA1D, TARS1,
CCDC33, SMS, DNAJC10, KATNIP, TCHH, SPPL2B, CHD2, RNF220, IQCE, MRM2, AGO2, CENPB, FHIP2B, BAZ1A, DENND3, AKAP1, GLRA1, IFFO1, ACVRL1, LAMP3, ENTPD6, OSBPL3, MIR9-1HG, KRI1, MGAT3,
SLC22A2, MYO9B, ELOVL2, BOP1, DOCK4, PEA15, HAPLN1
